BRD-A39996500_radicicol_MCF7_24_h_1.11_um
Homo sapiens, Harmonizome dataset LINCS L1000 CMAP Signatures of Differentially Expressed Genes for Small Molecules

Set type: small molecule perturbation
Association: gene-small molecule associations by differential expression of gene following small molecule perturbation
Measurement: gene expression by L1000 assay

Increased expression (159):
1060P11.3, ABCB6, ABCC5, ABHD4, ACSL3, ADAM10, ADI1, ADM, AFF1, AKAP9, AKR1B10, AKR1C1, AKR1C2, AKR1C3, AMACR, ANKMY2, ATP6V1A, AURKA, BAZ2B, BNIP3, BNIP3L, BRD8, C1QA, C1QB, CAB39,
CALU, CAST, CCDC28A, CCNG2, CD163, CD59, CD99, CGA, CLDN8, COL2A1, COL4A5, COL9A2, CPD, CREB3L2, CRIM1, CRYZ, CSRP2, DAB2, DDIT4, DEFB1, DHCR24, DNAJB4, DUSP3, DYNLRB1, EFCAB14,
EGF, EPAS1, ERBB2, ERBB4, FADS2, FAM117A, FEZ2, FN1, FOLR1, FOXJ3, FOXO4, FTH1, FXR1, GABARAPL1, GBE1, GCLC, GLUL, GPC3, GULP1, GZMA, HBP1, HEY1, HGD, HLA-E, HMGCR,
HMGCS1, HMOX1, HSD17B11, HSP90B1, HSPA1A, HSPA8, HSPB8, IGF2BP3, IGFBP3, IGSF3, IL1R2, KDM3A, LIMCH1, LOC100272216, LPAR1, MAFB, MAOA, ME1, MLLT11, NDRG1, NEDD4L, NEFM, NFE2L1, NPC2, NPTX2,
NQO1, OSBPL9, P4HA1, P4HA2, PDCD4, PDHX, PDLIM4, PERP, PIK3R3, PINK1, PIR, PLOD2, PROM1, QPRT, RAB11FIP5, RAC2, RALGDS, RAP1GAP, RARRES1, RBM47, SC5D, SCPEP1, SDCBP, SECISBP2L, SERINC1,
SERPINH1, SFRP1, SFTPA2, SH3BP5, SH3GLB1, SLC11A2, SLC5A3, SLC7A11, SNAP23, SORD, STC1, STOM, SULT1A1, TBL1X, TBX3, TFPI, TGM2, TMEM41B, TMEM45A, TNFSF10, TSKU, TTC39A, TXNIP, TXNRD1, UBXN7,
UCHL1, UFM1, VAMP8, VAV3, WIPI1, WSB1, XCL1, YPEL5, ZMYND8

Decreased expression (165):
ACTN1, AKAP12, AREG, ASF1B, ASNS, ASRGL1, ATP2A2, BRCA1, C3, CAPN3, CAV1, CCDC85B, CCNE2, CD47, CDC25A, CDC45, CDC6, CDCA4, CDK2, CDK4, CENPU, CHN2, CKLF, CLTB, CSTA,
CTPS1, CYP2A6, DCLK1, DCT, DCTPP1, DHFR, DONSON, DPH2, DSCC1, DTL, DUT, EGR3, EIF4EBP1, ENO1, EREG, EZH2, F12, FABP4, FABP5, FAM216A, FEN1, FHL1, FOSB, GALE, GATM,
GINS1, GINS2, GPM6A, H2AX, H4C3, HNRNPAB, ID1, IFI44L, IFITM1, IMPDH2, INPP4B, ISG15, JAG1, JCHAIN, JPT1, JUN, KLF4, KRT23, LAGE3, LGALS4, LIF, LIG1, LMNB1, LOXL1, LRRC17,
LSM7, LYSET, LYZ, MAPKAPK3, MBP, MCL1, MCM10, MCM2, MCM3, MCM4, MCM6, MCM7, MELK, MGP, MLANA, MRPL15, MTHFD1, MYBL1, MYBL2, MYC, NBL1, NELL2, NME1, NMU, NOLC1,
NOP56, NR2F1, NUP85, NXT1, OAT, OLFM4, PAFAH1B3, PAQR4, PCK2, PCNA, PDGFRA, PDSS1, PHLDA1, PHLDA2, PLA2G2A, PLSCR1, PNP, PPA1, PRIM1, PRR7, PRSS2, PRSS3, PYCR1, RAB31, RAD51,
RANBP1, RBBP8, RFC2, RFK, RGS16, RNASEH2A, RPIA, RRM2, RRS1, SERPINE1, SERPINE2, SFN, SLBP, SLC5A6, SMAD1, SPC25, SPINK1, SPP1, SPRED2, SRM, SRSF7, TACSTD2, TAGLN, TFDP1, TFF1,
TFF3, THBS1, TIPIN, TJP2, TK1, TMEM109, TMEM158, TMEM176B, TMPO, TMSB15A, TNFRSF21, TOR3A, TYRP1, VCAM1, ZFPM2
